Fat1 Suppressor Cdk4 Hippo GSE122088 1
Homo sapiens, Enrichr library RNAseq Automatic GEO Signatures Human

Study: GSE122088
Set type: genes differentially expressed between conditions of a GEO RNA-seq study

Up-regulated or higher (250):
ABHD2, AC234582.1, ADAMTS19, ADCY5, AGR2, AGR3, AK7, AKR1C3, ALCAM, ALDOA, AMMECR1, ANKRD9, APPL2, AREG, ARHGAP11A, ARHGAP36, ARLN, ARNT2, ARRDC4, ASF1B, ASPH, ATP1B1, ATP8B1, B3GALNT1, BASP1,
BICDL1, BMP7, BNIP3L, BRINP3, C1orf226, CA2, CACNA1H, CALCR, CALML5, CAPN2, CAPN5, CAPN9, CAV1, CAV2, CCDC25, CD9, CDK14, CDK6, CEACAM5, CELSR2, CIT, CITED4, CKB, CLIC3, CNOT8,
CNTRL, COBL, CORO1A, CORO1C, CORO2A, CTDSP1, DBNDD1, DDIT4, DLGAP5, DLL1, DOK7, DPYD, DUSP4, EEIG1, EGLN3, EGR3, ELAPOR1, ELF3, ELP3, EML1, EMP2, EPHA4, EPHA7, EPS8L1, ERO1A,
ESCO2, FAXDC2, FBXL16, FGFR3, FIBCD1, FIGN, FOS, FOXP1, FXYD3, GALNT4, GAPDH, GCNT1, GLCCI1, GLRA3, GNA14, GPC6, GPRC5A, GPX8, GREB1, GSN, HIF1A, HIGD1A, HIRIP3, HMCN1, HMGB2,
HMMR, HS3ST3A1, HSP90B1, HSPA2, IGF1R, IGSF1, IKZF2, IL4R, INF2, INHBB, ISG20, ISOC1, ITGB4, ITPRID2, KIF22, KLC1, KLF3, KLF4, KLK11, KLK6, KRT80, LBR, LFNG, LGALS3, LMBR1,
LOXL1, LPCAT1, LRATD1, LTBR, LYN, LYPD3, LYPD6, MACC1, MAPK3, MARCKS, MEIS1, MR1, MRC2, MT2A, MTSS1, MTURN, MUC5B, MUCL1, MXD1, NCAPD2, NCKAP5, NDRG1, NECAB1, NET1, NFYB,
NMD3, NOS1AP, NR2F2, NT5C2, NUSAP1, PAPSS2, PCDH7, PCDHB4, PDE8A, PERP, PGCKA1, PIM1, PKIA, PKP1, PLCD3, PLD1, PLEKHG2, PNKD, PPIF, PPM1K, PPM1L, PPP6C, PRR11, PRSS23, PSD3,
PYGL, RAB27B, RASAL1, RDX, RGS22, RIN2, RMI2, RNF32, S100P, SART3, SASH1, SBK1, SCUBE2, SDCBP, SEPTIN5, SGK1, SGPP1, SHH, SIGMAR1, SLC24A3, SLC25A24, SLC27A6, SLC2A1, SLC2A10, SLC6A14,
SLC8A1, SLC9A2, SLCO3A1, SLFN5, SMIM14, SOCS2, SOX2, SPATS2L, SPTSSB, ST6GALNAC2, STAT6, STC2, STXBP5, SYBU, SYT10, SYTL2, SYTL4, SYTL5, TACSTD2, TAOK2, TC2N, TCAF2, TDG, TFF1, TFF3,
TFRC, TIFA, TINCR, TJP1, TM7SF3, TMEM26, TMEM263, TMSB4X, TP73, TPM1, TRIQK, TSPAN15, TXNIP, UBE3B, UGDH, UGT2B15, UNG, UPK3B, UTRN, WASHC4, WDFY4, WDHD1, WDR89, ZDHHC20, ZNF185

Down-regulated or lower (250):
SHISA5, MPDZ, SLC7A5, LGALS3BP, DHRS2, ITGB6, RBM24, TMEM94, RFX5, SMIM30, GLB1, PLSCR1, TMEM106C, DDX60L, ACADM, RNF43, PCED1B, TMT1A, DTX3L, WIPF1, SYT17, RPAP3, INPP4B, ANOS1, NKAIN1,
VDR, ITPRIPL2, OCRL, ABCG2, PARP12, TAP2, PTGES3, MMP16, GCLC, LAMB2, KTN1, NBPF9, QPRT, TELO2, DNAJA2, BST2, TSC2, GPX3, N4BP3, ARHGEF6, IFT140, XPOT, H2AC6, SHISA2, SULF2,
MSI2, TSPAN3, MALRD1, PRKAR2B, SLC38A1, HSPB8, LGR4, LDLRAD4, IL1RAP, PLPP2, MYBBP1A, ARID2, TDRD1, QARS, NETO2, PLEKHF2, DLC1, ASS1, ETNK2, BAG1, IFI30, GRINA, ACTR6, NPNT, CXCL12,
MARS1, CRAMP1, PARP14, AMIGO2, CERS4, ACSS3, COL5A1, GNS, SCPEP1, ATRNL1, CDYL, GNB4, FAM234B, GPC4, B4GALNT1, COL2A1, SLC38A2, ATP5F1B, COPS9, PBX1, SLC19A2, RWDD4, FTO, AFAP1L2, MX1,
SERTAD2, SCAF11, CAT, NT5DC1, TMPRSS13, RRP12, TSKU, ABCD1, LRIG1, KIF13A, SSR1, PTK7, TWNK, GOT2, ATP2B1, UBL3, PRICKLE2, AC010980.2, PLCH1, CRABP2, SMARCA1, DCTN2, CA12, SGCG, GSTM3,
UGCG, CTSA, RHOB, FRK, CDV3, NAALADL2, RIMS4, REEP5, ECI2, MEGF9, AKAP1, WWC2, NRP1, IRF9, NUCB2, UBB, PHLDB1, ADIPOR2, OLFM1, ABCC3, PADI3, IFITM1, REL, HDAC7, SYNPO2,
NACA, COPZ1, CADM1, LIN7A, ZNF467, GHITM, IRX3, IFIT5, EIF2AK2, STC1, KCNK2, DBN1, KCTD3, TIMP3, COL4A5, SAMD11, BLMH, FGFR4, GALNT6, SELENOP, SIK3, OAT, NCOA4, ABCD3, PIEZO1,
GLUL, NCOA3, SERPINB1, NBEAL2, KYNU, APBB2, VPS35, RANBP9, PARD6B, APEH, PLK2, OAS3, NXPE3, CD47, NPY1R, OAS2, IER3, GRIP1, FOXP2, HSP90AB1, CDH3, CCN5, CD63, TAPBP, OS9,
SLC35B2, IRF7, RP1-228P16.7, KLHDC8B, PLOD2, SLC3A2, RIGI, FRMD4A, TACC2, ASAP3, ENPP1, TRERF1, PARP10, MARCKSL1, BCL2, SCYL2, DUSP5, SLC48A1, IFIT1, ANXA9, DDX21, TSFM, IFI27, C6orf62, DISC1,
SERPINB6, PSME1, VTCN1, IDE, ENAH, IFI6, TFAP2A, IGSF3, RHOBTB3, SQSTM1, PALLD, SEPTIN11, ELOVL5, BAMBI, PIP4K2C, KCNK15, PPP3CA, MYLIP, GRN, EFHD1, S1PR3, PREX1, IRX5, PHLDA1, RMND5B
